Organism: Homo sapiens
Source: Harmonizome dataset Carcinogenome Chemical Perturbation Carcinogenicity Signatures
Set type: small molecule perturbation
Association: gene-small molecule perturbation associations by differential expression of gene following small molecule perturbation
Measurement: gene expression by L1000 assay

Increased expression (85):
- HERC6 (HECT and RLD domain containing E3 ubiquitin protein ligase family member 6)
- INPP4B (inositol polyphosphate-4-phosphatase type II B)
- TCEA2 (transcription elongation factor A2)
- MVP (major vault protein)
- LRP10 (LDL receptor related protein 10)
- C2CD2 (C2 calcium dependent domain containing 2)
- CHMP6 (charged multivesicular body protein 6)
- FHL2 (four and a half LIM domains 2)
- UBQLN2 (ubiquilin 2)
- MYLK (myosin light chain kinase)
- ADO (2-aminoethanethiol dioxygenase)
- CNRIP1 (cannabinoid receptor interacting protein 1)
- TXNRD1 (thioredoxin reductase 1)
- PTPN1 (protein tyrosine phosphatase non-receptor type 1)
- SLC2A6 (solute carrier family 2 member 6)
- MGLL (monoglyceride lipase)
- MAP7D1 (MAP7 domain containing 1)
- PLK3 (polo like kinase 3)
- SLC35C1 (solute carrier family 35 member C1)
- GLRX (glutaredoxin)
- BAG3 (BAG cochaperone 3)
- DES (desmin)
- DENND2D (DENN domain containing 2D)
- HBB (hemoglobin subunit beta)
- CASP2 (caspase 2)
- MSRA (methionine sulfoxide reductase A)
- DNAJB1 (DnaJ heat shock protein family (Hsp40) member B1)
- HBA1 (hemoglobin subunit alpha 1)
- MYH11 (myosin heavy chain 11)
- MLLT11 (MLLT11 transcription factor 7 cofactor)
- GCNT3 (glucosaminyl (N-acetyl) transferase 3, mucin type)
- RPP38 (ribonuclease P/MRP subunit p38)
- PLA2G15 (phospholipase A2 group XV)
- CLIP4 (CAP-Gly domain containing linker protein family member 4)
- RGS2 (regulator of G protein signaling 2)
- ITGA5 (integrin subunit alpha 5)
- ADGRE5 (adhesion G protein-coupled receptor E5)
- CNN1 (calponin 1)
- ABCC2 (ATP binding cassette subfamily C member 2)
- SERPINE1 (serpin family E member 1)
- SAMD9 (sterile alpha motif domain containing 9)
- MICALL1 (MICAL like 1)
- EPHA2 (EPH receptor A2)
- RASAL2 (RAS protein activator like 2)
- ZYX (zyxin)
- BLCAP (BLCAP apoptosis inducing factor)
- DUSP4 (dual specificity phosphatase 4)
- HMOX1 (heme oxygenase 1)
- RIGI (RNA sensor RIG-I)
- LAMC2 (laminin subunit gamma 2)
- NBEAL2 (neurobeachin like 2)
- CTSL (cathepsin L)
- ZNF185 (zinc finger protein 185 with LIM domain)
- VAT1 (vesicle amine transport 1)
- IPPK (inositol-pentakisphosphate 2-kinase)
- NAGK (N-acetylglucosamine kinase)
- DUSP14 (dual specificity phosphatase 14)
- SERPINB8 (serpin family B member 8)
- ARFGAP1 (ARF GTPase activating protein 1)
- CEMIP2 (cell migration inducing hyaluronidase 2)
- ZMPSTE24 (zinc metallopeptidase STE24)
- TM4SF1 (transmembrane 4 L six family member 1)
- CDA (cytidine deaminase)
- LIPG (lipase G, endothelial type)
- DCBLD2 (discoidin, CUB and LCCL domain containing 2)
- MISP (mitotic spindle positioning)
- STAP2 (signal transducing adaptor family member 2)
- NRBF2 (nuclear receptor binding factor 2)
- ATP13A1 (ATPase 13A1)
- ACAA1 (acetyl-CoA acyltransferase 1)
- SERPINB1 (serpin family B member 1)
- LAD1 (ladinin 1)
- CANT1 (calcium activated nucleotidase 1)
- MAP4K4 (mitogen-activated protein kinase kinase kinase kinase 4)
- TGFBR2 (transforming growth factor beta receptor 2)
- CTPS1 (CTP synthase 1)
- POLD4 (DNA polymerase delta 4, accessory subunit)
- SMAGP (small cell adhesion glycoprotein)
- FGD6 (FYVE, RhoGEF and PH domain containing 6)
- GOLPH3 (golgi phosphoprotein 3)
- F2RL1 (F2R like trypsin receptor 1)
- CRNN (cornulin)
- TICAM1 (TIR domain containing adaptor molecule 1)
- ULBP2 (UL16 binding protein 2)
- CAVIN2 (caveolae associated protein 2)

Decreased expression (119):
- PSRC1 (proline and serine rich coiled-coil 1)
- TOP2A (DNA topoisomerase II alpha)
- UBE2C (ubiquitin conjugating enzyme E2 C)
- NLRP4 (NLR family pyrin domain containing 4)
- CDKN1B (cyclin dependent kinase inhibitor 1B)
- CDC45 (cell division cycle 45)
- CCNB2 (cyclin B2)
- AURKB (aurora kinase B)
- KIF14 (kinesin family member 14)
- C2CD5 (C2 calcium dependent domain containing 5)
- HMMR (hyaluronan mediated motility receptor)
- LBR (lamin B receptor)
- CETN3 (centrin 3)
- CDK1 (cyclin dependent kinase 1)
- KIF15 (kinesin family member 15)
- MYBL2 (MYB proto-oncogene like 2)
- NCAPD2 (non-SMC condensin I complex subunit D2)
- EZH2 (enhancer of zeste 2 polycomb repressive complex 2 subunit)
- CCNA2 (cyclin A2)
- NUSAP1 (nucleolar and spindle associated protein 1)
- ENOPH1 (enolase-phosphatase 1)
- OIP5 (Opa interacting protein 5)
- HSPA8 (heat shock protein family A (Hsp70) member 8)
- HADH (hydroxyacyl-CoA dehydrogenase)
- HMGB2 (high mobility group box 2)
- RNPS1 (RNA binding protein with serine rich domain 1)
- PCCB (propionyl-CoA carboxylase subunit beta)
- KRT14 (keratin 14)
- KIF4A (kinesin family member 4A)
- RPA3 (replication protein A3)
- KIF20A (kinesin family member 20A)
- KIF11 (kinesin family member 11)
- CENPA (centromere protein A)
- DEPDC1 (DEP domain containing 1)
- CDC20 (cell division cycle 20)
- PLK1 (polo like kinase 1)
- AURKA (aurora kinase A)
- NCAPG2 (non-SMC condensin II complex subunit G2)
- SPC25 (SPC25 component of NDC80 kinetochore complex)
- ASPM (assembly factor for spindle microtubules)
- EXO1 (exonuclease 1)
- BIRC5 (baculoviral IAP repeat containing 5)
- CENPE (centromere protein E)
- HMGN2 (high mobility group nucleosomal binding domain 2)
- DNAJA3 (DnaJ heat shock protein family (Hsp40) member A3)
- PIMREG (PICALM interacting mitotic regulator)
- SUMO4 (small ubiquitin like modifier 4)
- NEIL3 (nei like DNA glycosylase 3)
- STMN1 (stathmin 1)
- ANKRD10 (ankyrin repeat domain 10)
- TK1 (thymidine kinase 1)
- FANCI (FA complementation group I)
- ATF5 (activating transcription factor 5)
- MXD3 (MAX dimerization protein 3)
- DCK (deoxycytidine kinase)
- CCP110 (centriolar coiled-coil protein 110)
- DBF4 (DBF4-CDC7 kinase regulatory subunit)
- ICE2 (interactor of little elongation complex ELL subunit 2)
- CDC25C (cell division cycle 25C)
- NDC80 (NDC80 kinetochore complex component)
- ACYP1 (acylphosphatase 1)
- ATAD2 (ATPase family AAA domain containing 2)
- CCNF (cyclin F)
- ASF1B (anti-silencing function 1B histone chaperone)
- KIF18A (kinesin family member 18A)
- POLE2 (DNA polymerase epsilon 2, accessory subunit)
- CEBPD (CCAAT enhancer binding protein delta)
- B4GAT1 (beta-1,4-glucuronyltransferase 1)
- NCAPH (non-SMC condensin I complex subunit H)
- PTTG1 (PTTG1 regulator of sister chromatid separation, securin)
- YBX2 (Y-box binding protein 2)
- CDKN3 (cyclin dependent kinase inhibitor 3)
- EMC9 (ER membrane protein complex subunit 9)
- ARL6IP1 (ARL6 interacting reticulophagy regulator 1)
- PARPBP (PARP1 binding protein)
- CD320 (CD320 molecule)
- PAM16 (presequence translocase associated motor 16)
- TRMT5 (tRNA methyltransferase 5)
- DEK (DEK proto-oncogene)
- DLGAP5 (DLG associated protein 5)
- PRCP (prolylcarboxypeptidase)
- PPM1D (protein phosphatase, Mg2+/Mn2+ dependent 1D)
- ITGB3BP (integrin subunit beta 3 binding protein)
- NEK2 (NIMA related kinase 2)
- MAT2B (methionine adenosyltransferase 2 non-catalytic beta subunit)
- DHFR (dihydrofolate reductase)
- FBXO5 (F-box protein 5)
- YKT6 (YKT6 vesicular SNARE protein)
- TWIST1 (twist family bHLH transcription factor 1)
- DDX50 (DExD-box helicase 50)
- LOC107986346 (mitochondrial import receptor subunit TOM7 homolog)
- CDKN2C (cyclin dependent kinase inhibitor 2C)
- RPL39L (ribosomal protein L39 like)
- G3BP1 (G3BP stress granule assembly factor 1)
- PSMB9 (proteasome 20S subunit beta 9)
- CKAP2 (cytoskeleton associated protein 2)
- HJURP (Holliday junction recognition protein)
- PBK (PDZ binding kinase)
- HAGH (hydroxyacylglutathione hydrolase)
- CENPS-CORT (CENPS-CORT readthrough)
- ZWILCH (zwilch kinetochore protein)
- NCAPD3 (non-SMC condensin II complex subunit D3)
- SMC4 (structural maintenance of chromosomes 4)
- USP1 (ubiquitin specific peptidase 1)
- ERCC6L (ERCC excision repair 6 like DNA helicase)
- BUB1B (BUB1 mitotic checkpoint serine/threonine kinase B)
- POLR3K (RNA polymerase III subunit K)
- LSM6 (LSM6 homolog, U6 small nuclear RNA and mRNA degradation associated)
- GTSE1 (G2 and S-phase expressed 1)
- METTL4 (methyltransferase 4, N6-adenosine)
- SUV39H1 (SUV39H1 histone lysine methyltransferase)
- THOC1 (THO complex subunit 1)
- RFC3 (replication factor C subunit 3)
- P4HA1 (prolyl 4-hydroxylase subunit alpha 1)
- TTK (TTK protein kinase)
- EXOSC8 (exosome component 8)
- DNA2 (DNA replication helicase/nuclease 2)
- KIF18B (kinesin family member 18B)
- ANAPC15 (anaphase promoting complex subunit 15)

Gene list: CRCGN017_MCF10A.WT.HP_24H:E05
3-chloro-4-(dichloromethyl)-5-hydroxy-2(5h)-furanone 34.5 um perturbation at 24 h in MCF10A.WT.HP (Carcinogenome)
